Organism: Homo sapiens
Source: Harmonizome dataset LINCS L1000 CMAP CRISPR Knockout Consensus Signatures
Set type: gene perturbation
Association: gene-gene associations by differential expression of gene A following perturbation of gene B
Measurement: gene expression by L1000 assay

Increased expression (250):
IFI27, TCN1, CXCL12, LCN2, IFI44L, S100P, KLK6, BHLHE41, SELL, IFIT1, SSBP2, XPO7, CXCL8, PDZK1IP1, AOC1, OLFM4, TFF1, SLC4A4, PTHLH, DEFB1, FCGBP, LGALS13, MX1, NEBL, GPM6B,
KLK10, PUF60, DDX11, IFIT3, GPR137B, FGF1, SNCA, TCF7, GOLGA8H, UCHL1, RARRES1, PADI2, LGALS3BP, DOK5, RNASET2, HERC6, IFITM1, ISG15, MAL, PTPRN2, SLC12A2, GPR183, ADIRF, RGS1, CLEC11A,
PI3, CX3CR1, SERPINB1, ZEB2, ZMAT3, CLDN10, FAR2, MT1F, ATF3, NBN, MNDA, MME, COPS7A, VCAM1, SP110, CXCL14, GCA, EGR2, TUBB2B, ZBTB10, TGFBR3, TRIM29, RASSF2, QKI, GALC,
PFKFB3, NPIPB3, LEFTY1, FEZ1, LITAF, COG7, TUBB2A, TTC39A, TPBG, CXCL6, AKR1B10, BBOX1, TSPAN3, SORL1, LXN, MEN1, IFI44, KLF6, LMCD1, ANK2, S100A11, PHLDA1, PTEN, PLLP, CREB3L1,
CALB1, SLC2A3, NLGN4X, C1orf54, MARCKS, BCL2A1, CRYAB, S100B, GATM, PRKCA, MX2, INAVA, SLC2A1, FOSL2, PNMA8A, ANXA1, OAS1, LAMC2, TYRP1, RIPK2, RCAN1, SELE, CDH3, RALB, SLC16A4,
ASAP1, TMEM176B, PROM1, NOLC1, LGALS4, SEMA5A, JPT1, KARS1, PIK3CD, EFEMP2, BCAS1, CDH1, MTMR11, GPX2, FAM171A1, GLDC, SMC1A, LSM5, MT2A, IMPDH2, CCL4, CEACAM5, PPBP, PMP2, VCL,
HOMER1, SPATS2L, FAM107A, PLEKHB1, GNAQ, LAT2, MFAP3L, KCNJ16, OAS2, BAMBI, CTSC, PLP1, CEACAM7, HSPD1, ATP8B1, SRPX2, NAP1L2, EEF1D, AP1G1, SYT11, HSP90AA1, DDX21, PON2, ID4, TMEM255A,
CDH6, NPTX2, FLT3, GNA13, HERC5, MBOAT2, SERPINA1, RSAD2, CLTB, IGF2BP2, F8, CRABP2, MCL1, IFIT2, CEP15, MT1X, MT1E, TAC1, TNIP1, MPPED2, TNFRSF10B, CDKN1A, KRT23, OPTN, OLFML3,
PSMA7, CXCL5, PDZD8, FMO1, PTGER4, MACIR, FABP5, GPR65, VPS8, PABPC4, HSPA8, SELENOP, ATP10B, EGR3, HSPA2, TMEM176A, CA2, SLC4A1, QPRT, NR4A3, FTO, IRF9, TP53, LASP1, CD69,
ELF3, PRRG1, RAB6B, TNC, C8orf33, PLAT, TRIM22, ASPA, FCGR3B, ARMCX1, GREM1, BCL3, PCTP, PPP2R2B, FGF13, MLF1, OXTR, PRKD1, TSPAN8, TOX, BPGM, SPINK1, TRPS1, HSPA12A, TNFAIP3

Decreased expression (248):
METRN, TPSAB1, SPRED2, DNAJA3, AMDHD2, HOPX, TCF4, DSP, TMSB15A, SLC38A1, LUM, CXCL9, SFTPB, SPTSSA, APOD, TNNT1, SFTPD, SLC26A2, GJA1, HPGD, CHST2, NRGN, ESR1, PERP, FAM3C,
PMP22, PTP4A3, ZEB1, SLC38A2, ARNT2, KANK1, SPTAN1, SFTPC, RXRA, LTF, ASPN, RPS4Y1, PPL, FBLN1, E2F8, TBC1D9, RAD23B, TMEM158, JCHAIN, TMEM259, SCGB1D2, CD46, ADH1B, CEBPA, TCEAL9,
TIMP3, FASN, TNNI2, BSG, KIF20A, ITPR3, HS2ST1, TMEM126B, RRAGA, TGFB1, CAV1, PAXIP1, TSPAN13, SDC2, CENPM, CD55, TSPAN4, LMO3, PON3, AKAP8L, RMND5A, CD40, NFATC3, GTF2A2, SFTPA2,
PLPP3, APOB, BTBD3, MRTFB, PTPN3, TPD52L1, DLX5, MAP7, ZNF395, ESPL1, MICAL2, SH3GLB2, MAD2L1, CRIP1, MEX3D, TNFRSF17, THOC6, FGG, CSRP3, APOC3, CFD, IGFBP2, CLDN4, BCHE, PGC,
NEK2, NXN, CREB1, GNA11, MMP11, PRRC2A, TMEM70, CCNL2, NUSAP1, NDUFB6, NFIC, MTCL1, ZDHHC11, RNF115, STXBP2, RERE, CNOT3, ALDH1A2, CLGN, COL2A1, ORC1, PRSS8, ABHD3, LIMS1, DES,
ASF1A, CILP, STAP2, KLHDC3, DCPH1, GNAO1, MMP2, DPT, SCGB1A1, EZH2, NPC1, LDOC1, PDLIM3, CRIP2, PLA2G4A, IFI30, CLDN1, NVL, NEDD4L, CIAO3, CDC34, UXT, MEF2C, SPTBN2, KCNG1,
RAPSN, NUPR1, TOP2A, CDC6, PPA2, EDRF1, PILRB, EXPH5, PAFAH1B1, DESI1, PAPSS1, CD1E, FAT2, ALDH3A2, PDCD6, GTF2H4, LARP4, PFKL, EGFL7, PTMS, NEAT1, HERPUD1, CPB1, NPTN, NSMF,
CNN3, IGFBP1, TSPAN9, GRK2, SLIT2, EPHB6, KIF5B, E4F1, RACGAP1, NUAK1, SPARCL1, CEP76, LRRC1, ITGAE, CLEC2B, APOA1, PTK7, CHRDL1, TMEM132A, SKP2, KRAS, ANTKMT, WASF1, MTO1, FBXW2,
SREBF1, PLD3, MMP14, PDPK1, LIMD2, CRLF1, DOCK9, MYBL1, SLC29A1, PFKM, FEM1B, FABP6, ACSL5, BRD4, PRKCZ, RESF1, NOTCH2, SLCO4A1, ARHGAP29, ELOVL5, PTGES2, PMS1, PRKCSH, RNF6, DNMT3A,
PGRMC2, SCAMP4, TRIB3, MAGEB2, DCAF15, HPN, EFR3A, PPFIA4, ITGB3BP, IPO9, TENT4A, CD9, ANAPC2, LMNB2, KDM5D, GUSB, RAC3, TBL3, CEL, SPRY1, APMAP, NUDT9, PLA2G7

Set: PYGO2
pygopus family PHD finger 2.  (NCBI Entrez Gene Database, 90780)
Link: https://ncbi.nlm.nih.gov/gene/90780
